Organism: Homo sapiens
Source: Harmonizome dataset LINCS L1000 CMAP Signatures of Differentially Expressed Genes for Small Molecules
Set type: small molecule perturbation
Association: gene-small molecule associations by differential expression of gene following small molecule perturbation
Measurement: gene expression by L1000 assay

Increased expression (69):
DUSP1 GNG10 EFEMP1 AEBP1 CLDN3 ADIRF EMP1 CD24 SERPINA1 DDIT4 ID2 CD99 LEF1 CLIC4 COL3A1 CDH1 HES1 CPE GADD45B PCK1 SNX10 CFB SEPTIN2 ZSCAN18 CD59
CCNE2 IFITM1 CXCL3 RUBCNL CDC42 MOXD1 IFITM2 JUN STC1 BSG BBLN SERINC3 CEP15 1060P11.3 THBS2 ADD3 PTGS1 IFITM3 ESRP1 IER3 RAPGEF5 LTB TNFSF10 SULF1 IGFBP2
PTP4A3 COL1A2 AK4 LPAR6 SDC2 IL7R CXCL8 RIDA CRIP2 H1-2 CD47 CXCL2 PGK1 ENO1 H2BC5 TP53TG1 KCNS3 EGR1 GPM6B

Decreased expression (186):
ABLIM1, ACBD3, ADGRG2, ADNP, AKR1B10, ALKBH1, AMD1, ARID1A, ARID4B, ARL6IP1, ATMIN, AURKA, BAG3, BAG5, BASP1, BAZ1A, BCL6, BLCAP, BRPF1, BUB3, CANT1, CASP7, CCNA2, CDC20, CDC25A,
CDCA4, CDK7, CEBPA, CEBPZ, CHERP, CHORDC1, CHSY1, CITED2, CKAP2, COIL, DDX21, DDX28, DHRS2, DKK1, DLK1, DNAJB1, DNTTIP2, DYRK1A, EED, FAM30A, FASTKD5, FEM1B, FNBP4, FOSL1, FOXO1,
FOXO3, GABPB1, GCNT3, GEMIN4, GGNBP2, GOLGA8A, GPATCH8, GRWD1, GSPT2, GTF2B, H2AX, HERPUD1, HIC2, HNRNPL, HOPX, HOXC6, HSPA1A, HSPH1, IGKC, IGKV1-5, IQGAP2, IRS2, ISG20L2, JADE1, JCHAIN,
JMJD6, KAT6A, KEAP1, KIF2C, KPNA2, LRIF1, MAK16, MAP3K4, MAPK6, MARCKS, MED17, MELK, MPHOSPH10, MSH6, MSL2, MTF2, N4BP2L2, NET1, NFE2L2, NFIL3, NFYA, NGDN, NOL11, NRIP1, NUFIP1,
NUP153, NUP50, NUP62, NUP98, NXT1, PALB2, PDS5B, PDZD8, PHF3, PHIP, PLAGL2, PLK1, POLR1D, POU2AF1, PPFIBP2, PPM1B, PPP2R2A, PPRC1, PROM1, PRP4K, PSMD12, PTRH2, RANBP2, RANBP6, RBM12,
RBM15, RBM34, RBM39, RHOBTB3, RHOF, RIOX1, RNF6, RPP38, RREB1, RRS1, S100P, SACS, SAMD4A, SCAF8, SEC24B, SEL1L3, SETD2, SETD5, SIRT1, SLC19A2, SLC20A1, SLC38A2, SLC7A1, SPINK2, SRC,
SRSF6, STIL, STK17A, SUV39H1, TAF1D, TAF5, TASOR2, TBC1D4, TBP, THUMPD1, TIMM9, TIPARP, TP53BP2, TSC22D2, TSKU, TSLIG3A, TUBB2A, TXLNA, U2SURP, UAP1, USP1, UTP3, WAPL, WEE1, WIPF2,
XBP1, YTHDC1, YTHDF2, YTHDF3, ZBTB1, ZBTB11, ZCCHC2, ZCCHC8, ZDHHC7, ZMYM2, ZNF451

Gene set: BRD-K10846167_N-((1H-naphtho[2,3-d]imidazol-2-yl)methyl)-2-morpholino-9-(thiophen-3-yl)-9H-purin-6-amine_HEPG2_6.0_h_10.0_um
